Silenced gene: RDX
Species: Homo sapiens
Database: CM4AI KOLF21J CRISPRi Gene Perturbation Atlas, Harmonizome

Up-regulated genes (247):
ABCA4, ABCG4, ACADL, ACKR3, ACOT12, ACSBG2, ADAD2, ALG3, ALOX15, ANKRD30B, ANXA13, AP2A1, ARHGAP30, ARSD, ASB15, ASTL, ATP13A4, AWAT2, BBLN, BCO2, BDKRB2, BEAN1, BRAP, BSND, BTBD16,
C10orf53, C11orf87, C4orf51, CACNG1, CCDC121, CCDC125, CCER2, CCZ1, CD28, CD34, CDAN1, CDH15, CEP295, CFAP141, CFL1, CHADL, CHCT1, CHP2, CHRNG, CHST6, CIITA, CIROP, CLDN14, CLEC6A, CMKLR1,
CNTN6, CREBBP, CRYGB, CYP1A1, CYP2F1, DCAF12L1, DEPP1, DES, DLX3, DNAAF19, DNAH1, DPRX, ECT2, EDDM13, EDDM3A, ELSPBP1, EMP1, ERFE, ETHE1, FAM107A, FAM234A, FASTKD3, FCER1G, FCF1, FGFBP2,
FLI1, FMO1, FOXP2, GABRR2, GARIN1A, GBP4, GOLGA6L4, GOLGA8T, GPR22, GPR83, GPX2, H2AC1, H3-7, HASPIN, HDAC9, HDDC2, HHEX, HKDC1, HLA-DMB, HLX, HNF1A, HSD11B1L, ICAM5, IER3, IFT70B,
IL1A, ILDR1, INHBE, INTS15, IP6K3, KCNK3, KCNMB1, KIF14, KLHDC8A, LAG3, LAMB4, LAMP3, LAMP5, LANCL3, LBHD1, LCA5L, LHPP, LILRA4, LIX1L, LOC124902436, LOC124903233, LOXHD1, LPAR5, LUZP2, LVRN,
MAK16, MAP3K7CL, MBOAT4, MDGA1, MESP1, MFAP5, MGME1, MGST3, MID2, MLC1, MPL, MROH5, MS4A12, MS4A6E, MUSK, NAGK, NLRP10, NME9, NMRK1, NPFFR1, NTRK2, NXPE1, NXPH3, OPTC, OR2H2,
OR9Q1, OTOA, P2RY8, PAAF1, PAX3, PCDH12, PCDH8, PCDHB7, PDCD1, PEAR1, PKMYT1, PKP3, PLA2G4E, PMCH, PNMA5, POLD3, POU3F3, PPP1R14B, PPRC1, PRELP, PRKACG, PROZ, PRR22, PRR4, PRRX1,
PRTN3, PSME4, PTP4A2, PTPRA, PWP1, PWWP2A, RAB43, RHOXF1, S100B, SAG, SEMG1, SERPINB12, SFTPB, SGCZ, SH2D6, SH3GL3, SH3TC2, SLAMF7, SLC16A8, SLC17A7, SLC36A3, SLC39A4, SLC52A1, SLC5A8, SLC9A2,
SLCO1C1, SMIM5, SMTNL1, SOBP, SOX8, SP6, SPAG4, SPATA7, SPHKAP, SPINK4, SPMIP9, SPNS2, SULT6B1, SV2A, SYCP3, SYT15, SYT9, TAL2, TAMALIN, TAS2R5, TBC1D21, TBC1D3B, TBC1D3I, TBX10, THSD8,
TMEM117, TMEM14B, TMEM72, TMEM82, TMIE, TMPRSS11D, TMPRSS6, TNFRSF1B, TNS4, UBE2QL1, UTS2, VSX2, ZFHX3, ZMYND15, ZNF30, ZNF404, ZNF554, ZNF582, ZNF593OS, ZNF618, ZNF703, ZSCAN22
